# ZDHHC2

Organism: Homo sapiens
Source: CM4AI KOLF21J CRISPRi Gene Perturbation Atlas, Harmonizome

Up-regulated genes (287):
TTF1, GDF6, AQP8, CNGA1, UGT1A8, MB, OSTN, ASB5, AKT2, KCNE2, NME5, ING1, TMEM225B, ADAM12, CTF1, CASP4, PANX2, TESK2, BEND2, COX6C, RPL30, GPR83, SLC18A1, NTSR1, OR10A4,
SLC16A8, ARHGEF18, TMPRSS12, KCNF1, KLF2, TMEM100, SLC26A1, TSPO2, IMP3, MESP1, ALDH18A1, ABCG4, CDH22, DCST1, IDUA, ZNF730, RGS4, C2CD4B, BARX1, TNFRSF19, PILRB, CLCNKA, GRIA4, FAM199X, GDPD3,
KIAA0753, NWD2, LRRC10B, TMPRSS15, LTB4R2, ICAM5, TECPR1, GJA5, ZBTB16, RAD51AP1, CHRNA6, RPA4, MYO16, SCN1A, IRX4, RNF185, MAPK11, ASIC4, IP6K3, TRIM69, ISLR, PRRT4, MEIG1, IL17RA, NDST4,
PLIN4, OTC, TCP1, GFAP, TMEM145, STARD6, MS4A14, OR2L3, ABCD2, SMARCD1, NXPH4, SIM2, ITIH2, CLEC20A, BAD, DHRS1, RNF183, NUDT18, SPCS1, ZIC4, RIF1, MPP4, LCN10, SLC9A3, CCDC13,
FITM1, FAIM2, HNRNPA1, GPBP1L1, TMCO5A, FCMR, MYO1A, LRRC72, TXLNB, RIN1, ENPP6, CATSPERD, LOC124903233, PNMA8B, PFKFB1, MYL4, RUNX3, ANKK1, HMGN1, OVOL1, CCL27, H4C14, TMED5, OR2AT4, DCLK2,
IZUMO3, CXCL14, IQCJ, FGF16, GABRG1, SBK2, FYB2, RAP2A, ERFL, RPL8, IRX5, COCH, MSR1, PPP1R3A, DPPA5, BHLHA9, MYZAP, CCNI2, COL19A1, BRINP1, DNAAF6, APOBEC3G, CD8A, ENDOU, CNOT7,
MMP3, ZCRB1, COMMD5, ICAM4, OLAH, SCO2, GRHL3, CCDC17, CD48, KLK2, ANO3, PCDHA6, RPEL1, CRTAC1, CEP152, RASL10A, PTPRC, TRH, ITK, PRPH, OR52H1, PELI2, TPT1, C8orf74, CHTF8,
PSME2, SLC45A2, SPOCK2, GLRA2, BMP7, DEFB134, DUSP9, RPL11, AKR1C2, RAB30, PRSS50, C5orf46, FHIP1B, TOPORS, NDUFAF6, TPH1, COL16A1, SLC12A5, PSMA5, AP4S1, RSRC2, DUSP1, HSPB8, CAPNS2, HSBP1L1,
S100G, CELF3, CCNA1, KLRF1, ODAD4, CHMP1A, CASS4, LRRC46, SHISA7, MGAM, MOK, RHOJ, SLITRK1, CIROZ, ANXA9, ICAM2, PDCD5, MAT2A, ATP13A4, C11orf68, OPRK1, OR1C1, PRSS41, LY6G6C, DLL1,
PRSS33, IRF5, CPSF3, RPS5, POU3F2, BTLA, DCST2, LOC122526780, CRHR1, XKRX, TMEM82, GPR68, APEX1, ZNF852, FAM186A, TTLL9, ADRB1, RPL15, DNAH10, SP100, HORMAD1, CXCL16, CBFA2T2, KCNT1, FN3K,
H3C13, RASSF10, NME2, GNG13, GFI1, TBATA, F2RL2, ARRB1, DENND1B, MPPED1, SIM1, RNF39, LAMB2, P2RY13, COL15A1, KLHL31, SQOR, DEPP1, BHLHE40, MT2A, FOXA2, UNC13B, ZNF875, TERF1, PRODH2,
ADH1A, CDC42EP5, NACA2, VPREB3, SHISA8, WFDC9, SLC36A3, VN1R1, CCR3, MCUB, DNAH2, CFAP65
